CRCGN008_HEPG2_24H:O18
Homo sapiens, Harmonizome dataset Carcinogenome Chemical Perturbation Carcinogenicity Signatures

3'-methyl-4-dimethylaminoazobenzene 1.54 um perturbation at 24 h in HEPG2 (Carcinogenome)

Set type: small molecule perturbation
Association: gene-small molecule perturbation associations by differential expression of gene following small molecule perturbation
Measurement: gene expression by L1000 assay

Increased expression (161):
CDPF1, DDIT4, DNAJB2, PMAIP1, MTHFD2, DDB2, ABHD4, ST3GAL5, E2F2, ATP11B, CLPX, BACE2, ADO, TBC1D31, CEBPZ, DYRK3, BLCAP, RPS6KA1, ABL1, INPP1, CBR3, KHDC4, TBPL1, MICALL1, PCK2,
FDXR, SMARCD2, FOSL1, ZBTB35, BAX, TUBB6, SMPD4, PRAF2, RGS2, AEN, LPAR2, IER3, TBP, ANKRD10, CCP110, TERT, FPGS, KLHL21, NUP85, PPM1D, TXNRD1, SACS, PRR15L, TERF2IP, CDKN1B,
DUSP3, RFWD3, KIFBP, STAT3, PEX13, TIGAR, STX1A, ERCC3, GADD45A, PSIP1, EVL, ELAC2, PHLDA3, ARID4B, WDR47, CCDC93, FNBP4, NRBF2, TEX10, HEBP1, DUSP6, P2RY14, KDM3A, MDN1, EGR1,
RNMT, DCUN1D4, NOC2L, PYGB, ZNF79, GNA15, NKG7, TSC22D3, PCNA, IDH3A, MTPAP, SBNO1, TOMM34, PDCD11, ARAP2, RALGDS, VCPKMT, HAUS6, RESF1, LRIG2, TWNK, WIPF2, PIWIL2, CCT3, CRK,
PSPC1, PLK3, FAM168B, NISCH, KDM5A, GABARAPL1, CCNJ, ERCC2, FANCG, RPAP3, PILRB, SAC3D1, SLC3A2, ATG14, FASN, NIP7, TNFSF9, AGAP4, POLE2, KATNA1, REXO4, RRP9, CLBA1, RNF146, VAT1,
RHOA, SMG8, TLR4, ZNF451, SLC25A38, BMAL2, CILP, PRPF39, POLR3D, RPAP2, CCDC22, SNAPC1, CDT1, SLC25A22, NSMF, NOC4L, KIF17, ZMAT3, SQSTM1, SPAG1, RBM48, SCYL3, PSAT1, ZNF267, NCBP3,
SAMD9, PUM3, RASSF1, SAV1, DCPH1, PALB2, CAMTA2, DNTTIP2, LOC122526780, TTC19, RNFT1-DT

Decreased expression (170):
GNAS, LSM6, PKIG, PSRC1, SCAND1, RSU1, RAI14, ZMIZ1, HERPUD1, MNAT1, CCNB2, HLA-DMA, CCNB1, FGFR4, NUCB2, HSPB1, MSRA, LOC124907782, PLS1, BNIP3L, LGMN, HMGCS1, ILK, PCCB, RHEB,
ITFG1, ERO1A, DERA, DPYD, SLC25A13, HMGCR, GLRX, LIMD2, SCARB1, ANO10, OXA1L, ERBB2, ANXA7, MAPK13, BNIP3, ATF5, NDUFS4, ROBO1, CALM2, ZNF274, SLC35B1, CBR1, TRIM24, ACTG1, PGAM4,
RABL3, LRPAP1, VPS28, SOX11, RTL8C, TBCA, SCGB1D1, B4GAT1, ARB2A, PCP4, KCNS3, POLR2I, HEY1, NLRP2B, GPC5, ALDOC, TCEAL4, SNX3, HS2ST1, PDHB, RPL9, ID2, RPS15, RHOBTB1, EEF1A1,
BANF1, ELP4, METTL9, NREP, RPL23A, HMGN2, GLRX5, RPL41, A1CF, PEG10, MTREX, PGM1, NDUFB4, SLC35A1, TUBA1B, RPL34, H3-3A, PAFAH1B3, CD5L, AKAP8, RPS10, FIG4, RPS13, ARHGEF6, AGGF1,
OCEL1, BLMH, RPS4X, RPS18, ARHGEF40, DENND2D, RPS24, ANGPT1, TUBA1C, VPS51, SCG3, LNPEP, MAT2B, COBLL1, IGF2, FDFT1, ASGR1, EBAG9, PDE6D, TLE5, RPS15A, COX7C, PECR, AKR1D1, ITGA1,
PARL, RPL27A, HNMT, COMMD10, GNG4, ADAM10, RPS11, STAU2, ODAM, HIGD1B, FGF20, REPIN1, PPP1CC, BLOC1S1, GAPDH, TBX2, TIMP3, SPCS2, SLC17A6, PDZRN3, RPS23, C2CD5, MORF4L2, CYP2C19, SERPINA10,
RGS7, LGALS14, LECT2, CAPZB, CSTPP1, TRMT5, ACTL6B, UGP2, CXCL2, RPL30, TUBA1A, SUSD4, TRIB3, OAZ1, FCN3, COPB2, NDUFS6, HMGA2, PTPRN, PCBD1
